Gene list: Amoxapine
Species: Homo sapiens
Database: Enrichr library LINCS L1000 Chem Pert Consensus Sigs
Set type: genes differentially expressed after treatment with a drug or compound
Resource: https://maayanlab.cloud/sigcom-lincs/#/Download

Up-regulated or higher (243):
ABCC5, ACSL3, ADD3, AK4, AKR1B10, AKR1C3, ALAD, ALDH1A1, ALDH2, ALDH3A1, AMACR, AP1S2, ARHGAP26, ATP10D, ATP5MC2, ATP6V1G1, ATXN1, BASP1, BCL2A1, BRD3, BTG1, C5AR1, CA9, CCNG1, CD46,
CDC42EP3, CDH2, CDH3, CENPU, CETN2, CFI, CIAO3, CKS2, CLCA2, CLEC4A, CNN1, COG7, COMT, COX15, COX7A2L, CPOX, CPPED1, CRISP3, CRYBG1, CRYL1, CSGALNACT1, CST3, CSTA, CUL4B, CXCL1,
CXCL2, CXCL3, CXCL5, CXCL8, CXCR2, CYP1B1, CYP4F3, CYP51A1, DDIT4, DEPP1, DHCR7, DIAPH2, DLST, DMXL2, DNAJB1, DPEP1, DPYD, E2F2, EAPP, EIF4B, ERAP2, FABP7, FAIM2, FAM111A, FAM162A,
FAM171A1, FBXW2, FCER1G, FCN1, FDFT1, FGR, G6PD, GATM, GCA, GIMAP4, GLUL, GNAQ, GPX2, GRB7, GSDMB, GTPBP8, GYPC, HERPUD1, HMGCR, HMGCS1, HOXD10, HSPA1A, IDH1, IDH2, IDI1,
IFI16, IFT20, IGBP1, IGFBP5, IKBKE, IL15, IL1RN, IL6ST, INSIG1, IRF2, ITGB3, JUNB, KCNMB1, KDM3A, KRCC1, KRT13, KYNU, LAMC1, LCN2, LEF1, LILRA2, LMO4, LPAR6, LTA4H, LTBP1,
LTF, LXN, LY6D, LY75, MAGT1, MAL, MARCKS, MAT2B, MCTP1, MMD, MMP12, MMP7, MNDA, MORF4L1, MS4A3, MSMO1, MSRB2, MYB, MYLIP, NAMPT, NAP1L1, NMI, NPC2, NR2F2, NRGN,
NUCKS1, NUMB, NUSAP1, OAT, OLFM4, P4HA1, PCP4, PCYOX1L, PDZK1IP1, PEG10, PGAM1, PGD, PHGDH, PI3, PLOD2, PNRC1, PPARG, PRKCA, PRTN3, PSTPIP1, R3HDM2, RAD23B, RARRES1, RDH11, REG3A,
RETN, RHCG, RHOB, RNF128, RNF167, RPS17, RPS4Y1, S100A7, S100A9, S100P, SAT1, SCD, SCN3A, SEC23A, SELL, SERINC5, SERP1, SERPINB3, SERPINB4, SH3YL1, SLC16A4, SLC22A4, SLC25A14, SLC2A3, SLC31A1,
SLC4A1, SLC5A6, SLC7A7, SMAD1, SNAP25, SORBS1, SORL1, SPOCK1, SPP1, SPRR3, SPTSSA, SQLE, SREBF1, SRGN, ST3GAL6, STEAP1, SVIL, SYT11, TACSTD2, TARBP1, TCN1, TKT, TKTL1, TLR4, TM4SF1,
TMEM123, TMEM255A, TNC, TNFAIP2, TNFAIP3, TNFRSF11B, TNFSF10, TNIK, TNKS2, TRIM16, UCHL1, UQCRH, VCAN, YME1L1, YPEL5, ZBTB38, ZFAND5, ZNF189

Down-regulated or lower (247):
ABCA8, ABCG1, ABHD6, ACKR3, ACTA1, ADCY1, ADCY9, ADGRF5, ADGRG2, ADH1B, ADIRF, ADRA2A, ADRM1, AEBP1, AHNAK2, AMIGO2, AMOTL2, ANGPTL2, ANOS1, ARHGAP29, ARNT2, ASPN, ASS1, ATP2A3, BAD,
BCAR3, BGN, BHMT2, BMP2, C7, CA2, CA4, CADM1, CAPN1, CBFA2T3, CCDC86, CCL19, CCN1, CCN2, CCND1, CCT5, CD22, CD36, CDH11, CDO1, CFH, CHAC1, CHGB, CILP, CLEC3B,
CLIC5, CNPY3, COL3A1, COMP, COX7A1, CP, CPE, CRYAB, CTBP1, CXCL13, CXCL14, CXCL9, CYB5R2, CYP26B1, DAAM2, DCLK1, DDAH1, DDR2, DDX39A, DHDDS, DKK2, DLC1, DNAJA3, DPP4, ECM1,
EEF1A2, EHD2, ELN, EPB41L4B, EPCAM, EPS8L2, ESRP2, EVA1B, EXPH5, EXT1, EZR, FARP1, FBLN2, FRZB, FSCN1, FST, FUT1, FZD5, GAL, GCG, GNAS, GRB14, GSTM3, GSTT1, GTF3A,
HOMER2, HOPX, HOXC6, HSPB8, IDO1, IGF1, IKZF1, INHBB, ISYNA1, ITIH5, ITPR3, KRT18, KRT23, KRT8, L1CAM, LAMA2, LAMB3, LAMP5, LAP3, LAT2, LIMCH1, LPCAT1, LRRC15, LUM, LY6E,
MAP7, MBP, MEF2C, MEST, MFAP4, MGLL, MMP2, MMP9, MN1, MS4A1, MS4A12, MT1E, MT1M, MXRA5, MXRA7, MYBPC1, NDNF, NDUFS6, NEFH, NFATC3, NIT1, NNMT, NPTX2, NPY1R, NXN,
OLFML1, OLFML3, OSBPL3, PCOLCE, PCSK6, PDE4A, PDGFRA, PLA2G2A, PLA2G4C, PLAAT3, PLEKHA5, PLEKHM1, PMM2, PON3, PPL, PPM1E, PPP1R13B, PPP1R14B, PRELP, PTGIS, PXDN, RAB8A, RARRES2, RCAN2, RFTN1,
RGL1, RGS5, RHOF, RHOH, RNASE1, RND3, RRBP1, RREB1, RRP12, RTN2, RUNX1, RUNX3, SCGB1D2, SCGB2A1, SCGB2A2, SDC1, SDC2, SDC4, SDHA, SEL1L3, SERPINA5, SERPINF1, SERPING1, SEZ6L2, SFTPB,
SLC20A1, SLC26A3, SLC34A2, SLC38A1, SLC39A8, SLC7A5, SLCO4A1, SLIT2, SLN, SMPDL3B, SOCS2, SOWAHC, SPARCL1, SPON2, SRM, ST6GALNAC5, STC2, STIP1, STK39, STMN2, STUB1, SUPV3L1, TCF4, TCTA, TENT4A,
TFF1, TFPI2, TGFB1, TGFB3, TIMP2, TIMP3, TMEM176B, TMPRSS3, TMSB15A, TNNC1, TNNT1, TPD52, TRIM36, TSPAN13, TSPAN4, TTC39A, TUBA3D, TWIST1, VPS72, WSB1, ZFPM2, ZNF395
